Organism: Rattus norvegicus
Source: Enrichr library DrugMatrix
Set type: genes differentially expressed in rat or human cells and tissues after a compound
Resource: https://ntp.niehs.nih.gov/drugmatrix/

Up-regulated or higher (304):
Gclm, Tmem205, LOC679725, Cdo1, Tbce, Cyp1a2, Gnmt, Tubb4b, Dnpep, Cyb5a, Gstm1, Gsta3, Pdcd2, Sdcbp, Ugp2, Mrpl28, Ran, Stbd1, Ftcd, Creld2, Mgmt, Isyna1, A2m, Dpyd, Akr1a1, Grpel1,
C18h18orf32, Apoc1, Btf3, Akr7a3, Ebpl, Tmem256, Rps17, Rbis, Mat2b, Ipo7, Txndc12, Stat3, Aspg, Decr1, Acsm2, Prph, Comt, Gsta2, Ptgr1, Vegfa, Trir, Cebpd, Gnpnat1, Ahcy, Rpl23,
Akr1d1, Cd14, Gadd45a, Hmgcr, Ppp2cb, Hspa8, Pole4, Chordc1, Fkbp1a, Acsl4, Pccb, Gstt3, Hhex, Tspan12, Rab11a, Psmc1, Ephx1, Fth1, Uqcc2, Tagln2, Alas1, Tfam, Dohh, Cxcl1, Dusp11,
Pef1, Rpl10, Vmp1, Tnfrsf12a, Hprt1, Nipsnap3a, Rpl39, Gda, Sdf2l1, Psmd4, Herpud1, Mrps23, Dnaja2, Cd63, Eif4e, Rps6, Psma5, Rps10, Sts, Sds, Eif2s2, Yipf5, Ttc1, Timm10, Hspe1,
Rps15, Cyp2e1, Selenow, Rexo2, Cyp3a23-3a1, Psmb7, Exosc5, Tuba1b, Bag3, Mrpl41, Clu, Selenoh, Uox, Ppa1, Rpsa, Gdi2, Pnpt1, Aadac, Nsun2, Psmd6, Rpl18, Gstp1, Mgst1, Prps1, Farsb,
Tcp1, Cyp2c6, Nae1, S100a9, Serpina10, Lcn2, Apoa5, Manf, Timm8a1, Zeb1, Mbl1, Atp6v0b, Lamtor2, Rbbp7, CES5, UGT1A6, Pck1, Emc3, Ces1c, Bri3, Cd3d, Plau, Sub1, Pdcd6ip, Nqo1,
Prodh1, Ninj1, Psma4, Acaa2, Npm1, Atp5mc1, Ugt2b15, Gclc, Tes, Mrpl32, Pfdn1, Psma6, Cavin3, Erlin1, Creg1, Tfrc, Cul3, Mrps30, Upb1, Rsl1d1, Lurap1l, Tsku, Nifk, Cnn3, Ak3,
Slc38a2, Gch1, Tmt1a, Fmo5, Ddx50, Psmb4, Akr1b15, Cyp3a9, C1qbp, Orm1, Skic8, Ppm1a, Mrps35, Cacybp, Hnrnpf, Pcbp1, Cmbl, Pacc1, Ccl2, Dsp, Ybx3, Wdr12, Shmt2, Churc1, Tpd52l2,
Esd, Rpl35a, Manba, Pelo, Ptpn21, Gsr, Tbca, Slc22a1, Rpl12, Prdx1, Rab29, Adh1c, Ube2b, Pon1, Ca2, Mrpl9, Srxn1, Alas2, Apcs, Hspb8, Psmc4, Hsd17b2, Mrps7, Araf, Enc1,
Ctsl, Eif5, Inmt, Selenof, Psmc2, Pold4, Ube2v2, Adss2, Eif2s1, Adh4, Nipsnap1, Cept1, Pgrmc1, Usp14, Pum3, Snrnp27, Aox1, Icam1, Apoe, C5l1, Tars1, Sephs2, Ugdh, RGD1563521, Klf15,
Lrp11, Psmd13, Eif4a1, RGD1565157, Gchfr, Cisd3, Psma2, Ubl3, Atp6v1f, Psma1, Rps20, Usp18, Selenbp1, Pgcka1, Cstb, Smad5, Nme2, Hspa5, Mst1, Retreg1, Ifrd1, Mrps33, Macrod1, RGD1564906, Zfp354a,
Cidea, Pfdn5, Sert1, Vps29, Hmox1, Trappc6a, Mrpl17, Adi1, Hikeshi, Sod2, Apoa2, Psmb3, Rnh1, Acaa1b, Tat, Slc38a3, Timm23, Nherf1, Bkgd, Med21, Tfg, Sar1b, Cyp3a18, Ehhadh, Ppp2ca,
Psmd3, Glyatl2, Serp1

Down-regulated or lower (296):
Hp, Pah, Amfr, Gamt, Psmb9, Atp5mf, C13h1orf115, Pmvk, Slpi, Aldh6a1, Stmn1, Depp1, Cyp2a2, Aldh3a2, Prodh2, Vkorc1, Nrep, Katnbl1, Cyp2f4, Sult1e1, Ndufa3, Banf1, Eci3, Pgap6, Tpt1,
Spp2, Vtn, Tmem176a, Rbm8a, Ankrd13c, Acadl, LOC120101643, Isca2, Ctsc, Nptxr, Mxd4, Psmb10, Plpp3, Nsdhl, Ppp1r3c, Col18a1, Hacl1, Adora3, Lhpp, Rnaset2, Fcna, Csrp1, Fgb, Cycs, Retsat,
Acad8, Copz1, Map2k5, Fasn, Cxxc5, Mgat3, Slc22a18, Hnrnpm, Sc5d, Myh9, Alb, Gck, Acadm, Stap2, Cyp7a1, Dio1, Acly, Tmed7, Tyrobp, Acox2, Pon2, Optn, Npc2, Lipc, RT1-Da,
Hsd17b6, Ctss, Adtrp, Abcb11, Asgr2, Akr1c14, Aadat, Pigr, Fabp1, Sdf4, Cd74, Sod1, Serpina3c, Bach1, Adipor2, C9, HSD3B, Cd302, Fetub, Kcna2, Sumo3, Hal, Reln, Atp5f1a, Sigmar1,
Pnp, F5, Smpd1, Os9, Cyp4f6, Dusp2, Kynu, As3mt, Atp13a1, Rnase4, Pxmp4, Apoa1, Ccl6, Smco4, Hsbp1, Fabp7, Pklr, C3, Nnt, Gc, Sec11c, G0s2, Prkd3, Znrf1, Rab38,
Arap1, Stac3, Dhtkd1, Baat, Rpl32, Pemt, Acat1, Cxcl12, Nlgn2, Selenop, Id2, Avpr1a, C1s, C4bpb, Slc16a1, F10, Gk, Stard10, Slco2b1, Acp2, Scarb1, Sult2a1, Clpx, Tsc22d1, Nr1h4,
H1f0, Igfbp3, C1qb, Rack1, Fads1, Gabarap, Swi5, Khk, Furin, Ca3, Mtarc2, RGD1561181, Rida, Serpind1, Rnf5, Oaf, Cpn1, G6pc1, Notch2, Plg, Mmp2, RGD1565889, LOC690768, Adra2b, Itih3,
Hrg, Pecr, Atp5mc3, Cxcl9, Proc, Mgat4b, Srd5a1, Cyp2c22, Ctsh, Fbxw5, Slc22a7, Cdip1, Lcat, Azgp1, Hmga2, Cib2, Gbe1, Nt5e, Tst, Vps51, Fbp1, Rps19, Slc10a1, Pabir1, Lrp1,
Papss1, LOC366772, Tacr1, Pdia3, Ang, Glul, Cela1, Cox7b, Phb2, Mtarc1, Inhbe, LOC100910973, Arhgef19, Scn4a, P4hb, Slc37a4, Gldc, Psmg1, Abhd2, Ldhal1, St3gal6, Ldha, Plbd1, Etfb, Naxd,
Ndufb7, Rcbtb2, Rnf130, Plac8, Iftap, Rpl6, RGD1309362, Lamp2, Insig2, Urah, Csad, Pfkfb1, Pttg1ip, Agxt2, Serping1, Cops9, Cisd1, Perp, Glod5, Fmo1, Acyp1, C1qa, Hadh, Ei24, Dapk1,
Tmed9, Tram1, Serpina3m, Abcc6, Mrps5, Mgat2, Pkdcc, Gckr, Spcs3, Rarres2, Alad, Dhrs3, Fam120a, Uqcrh, Acads, Mrfap1, C1qc, Otc, Napa, Samm50, Tollip, Fads2, Bmp1, Acsl1, Aif1,
Cideb, Gucy1b2, Tmbim6, Cpt1a, Itih4, Slc27a2, Sparc, Pxmp2, Tm9sf2, Wbp1l, Capn15, Cp, Pts, Cfi, Cpb2, Crot, Ccdc47, Dgat2, Dnase1l3, Pgrmc2, Atp5po

Gene set: NN-Dimethylformamide-1400 mg/kg in Saline-Rat-Liver-5d
